# GSE211983 1 V 3 NICOTINE MOUSE

Organism: Mus musculus
Source: Enrichr library RummaGEO DrugPerturbations 2025
Set type: genes differentially expressed after treatment with a drug or compound
Resource: https://rummageo.com/

Up-regulated or higher (799):
Socs3 Arhgef15 Pdlim2 Cd44 Skap2 S100a4 Rapsn Dok1 Pdcd1 Snx5 Prnp Tcirg1 Cebpa Tmem86a Gna15 Snx33 Cxcl13 Sfrp5 Foxh1 Igf1 Gpld1 Lmo2 Ms4a7 Spg21 Mybphl
Rin2 Rassf4 Hmcn2 Lgi3 Grem2 Peli2 Drc5 Il21r Cstb Slc44a1 Tifab Ncf4 Mvp Golga4 Dnah1 Slc35f5 Mrps34 Dnm2 Tyrobp Arpc1b Rcbtb2 Serpine2 Entpd1 Fcer1g Ngfr Spp1
Sh2d6 Opn5 Tmem176b Frrs1 Atp1b3 Pik3r5 Cmya5 Nkx1-2 Nckap1l Ap4b1 Pea15a Mlc1 Nek6 Ctsh Kcnj10 Gna13 Itga11 Mafb Rpn2 Trim24 Olfml3 Grik1 Fblim1 Angpt1 Paqr6
Hvcn1 Cidea Rhoc Elk3 Ly9 Mospd2 Cd151 Phyhd1 Bco2 C1qa Trem2 B2m Lag3 Mlph Irag2 Hcls1 Trh Glmp Ebf4 C8b Glud1 Golm1 Slc15a3 Ccdc80 Tmed4
Cx3cr1 Pdrg1 Slc35f6 Szrd1 Fcrl2 Pld4 Sh3tc1 Cotl1 Tent5c Cert1 Adgrg6 Hlx Tmem144 Csf2rb Dusp16 Rrbp1 Plcg2 Hells Edem2 Stt3a P2rx6 Inhba Abcc3 Scg3 Asap3
Ctsd Pik3r1 Slc10a7 Pafah1b3 Zmynd15 Fuca1 Stat3 Igsf6 Itgb2 Crct1 Ldaf1 Laptm5 Tbxas1 Spi1 Col27a1 CYP21A2 Mtmr11 Nfxl1 P2rx4 Cntrl Prtn3 H6pd Dnaaf3 Dtl Cd37
B4galt1 Selenop Arhgef26 Rhbdf2 HLA-DOB Tmem132a Cd83 Cldn8 Cpe Mylpf Ahnak2 Capn3 Tmem179b Dgkq Il1a Klhl6 Odad1 Arl5c Chst9 Tnfrsf1b Glce Oat Gltp S100a1 Nfam1
Akna Zbtb37 Ehd3 Pik3r6 Sparc Fdx1 Mcur1 Prpf38b Aff1 Tmem87b Mknk1 Stom Syt8 Msn Snx20 Bmp2k Aif1 Tagln2 Arhgap9 Dnmt3l Hk2 Serpine1 Wsb1 KIAA0930 Fgf2
Sp1 Lcp1 Plxdc2 Trnp1 Pdyn Chgb Rasa4 Lix1 Lipa Slc37a2 Psmb8 Slc14a1 Clu Samd12 Tpp1 Stmp1 Igsf11 Oas3 Dtx4 Hps5 Josd2 Dock2 Cd68 Dcdc2a Ucp2
Parp3 Runx1 Znrf2 Fgfrl1 Tnfrsf1a Tmem220 Gfap Tnfsf18 Slc39a6 Snx8 Hspb7 Tmem123 Slc20a1 Atp6v0e Tspan31 P2rx7 Arl11 Tnni2 Sema4a Tcn2 Igsf10 Dock6 Lyl1 Slc40a1 Elf4
Fgd2 Rftn1 Ptgs2 Prdx5 Rab36 Irf8 Rnase4 FTL Slamf9 Mdk Tmco4 Usp30 H2ac19 RNASET2 Lgals1 Cttnbp2nl Lipg Scrg1 Sh2d4b Ifitm10 Ccp110 Rrp36 Cd53 Vamp8 Apobr
Efemp2 Rest Fbn1 Dera Sh2d3c Reep3 Gpr137b Igfbp5 Necab1 Lamp2 Dip2a Vim Ptbp1 Wdr91 Trmt2a Scpep1 Tmem273 Ptpn6 Il1rn Psd2 Il10ra Trpv3 Dtna Blnk Htra4
Slc26a1 Arhgap30 Nucb2 Galm Adra1b Pik3ip1 Tnpo1 Mamdc2 Zbtb20 Phka2 Tmem154 Fxyd1 Lrig1 Rin3 Capns1 Tlr2 Litaf Pdlim4 Pip5kl1 Cela1 Plgrkt Aspg Slc6a8 Aifm2 Sbno2
Fermt3 Ptgs1 Rab3il1 Cebpd Vav1 Ppfibp2 Arhgap4 Strip2 Rbm28 Mpg C1qc Pdlim1 Mical1 Nt5c3b Rab7b Ptprc Atp6v0d2 Spidr Sowahc Agr2 Sned1 Csf1 Dhrs3 Tgfbr2 Fhod1
Vsir Ncf1 Clec5a Ano7 Ucp3 Phldb3 Zfp704 Xkr8 Ankrd13a Tomm20l Pacsin3 Fuz Tedc2 Cd52 Ntsr2 Pros1 Plekhf2 Idh1 Phldb1 Cd244a Lap3 Tlr7 Atad2b Ptafr Il6ra
Inpp5d Casq2 Adam15 Cd33 Gngt2 Lacc1 Agmat Cd180 Tmbim6 Nrip3 Kcne5 Hck Itm2b Gm2a Mocs1 Flnc Crb2 Bcl2l11 Trp53inp1 Ctsc Hmgb2 Anxa4 Arhgap19 Ticam1 Evpl
Sec24d Rgs2 Lpl Slamf8 Tac2 Col9a3 Ccdc88b Tm4sf19 Cfap100 Pik3cg Atp2c2 Lipe Renbp Il13ra1 Lrrc51 Lox Slc2a9 Adamts14 Slc39a4 Metap2 Eeig2 Ticam2 Grn Adgre1 Tgfb1
Il10rb Nptx2 Cybb Timp2 Pcolce2 Pnpla7 Cyba Cd9 Igsf9 Chi3l1 Unc93b1 Phb2 Itih3 Cd48 Arap1 Ednrb Mylip Slc7a10 Hpse Tnfrsf11a Pyroxd2 Ctsl Cd300lb Cd14 Atp8b2
Rgs10 Rhou Ddah2 Rapgef3 Acaa1a Elovl5 Lamp1 Hpgds Anxa5 Baz1a Ifnar2 Myo1g Col5a3 Hsd3b7 Jchain Mbtps2 Nek9 Lbh Tgfb3 Slc12a2 St6gal1 Fam167a Pxn Pth1r Ddah1
Havcr2 Fam89b Asah1 Slc44a5 Tnfrsf12a Ubxn11 Os9 Tcf15 Ss18 Ppp1r18 Rcsd1 Rac2 Cerk Galc Ptges Dapp1 Amdhd2 Stmn4 Creg1 Gpr157 Cldn1 Rasal3 Pgd Snapin Il17rb
Anp32a Liph Galnt10 Tnfaip6 Slc75a1 Etv3l Cd300a Fuca2 Parp12 Sox11 Apoe Nox3 Snx18 Pals2 Aspa Lgmn Lrguk Hspb6 Trafd1 Foxn3 Wls Cldn10 Sh3bp2 Tec Tmsb4x
Invs Rab26 Lamc2 Mov10 Gpr65 Cd84 Cd82 Slc30a1 Fam135b Tmem47 Magt1 Mdfic Garin1b Nfkb2 Dgkk Cd86 Septin2 Phkg1 Jun Syngr2 Scamp2 Pld2 Tgfbr1 Hmox1 Gsdmd
Tmem43 Lhpp Acadm Amph Snta1 Rpl10l Tmem106a Srxn1 Etv3 Cybrd1 Ltbr Cdkn1a Rgs13 Maml2 Tpcn2 Osmr Npas1 Ndrg1 Atf3 Dmkn Ctsa Prokr2 Aldh1l2 Gcnt1 Fyb1
Fes Mtmr10 Zfhx3 Fmnl3 Ucma Hexb Zwint Med17 Cyth4 Apoc2 Plcd4 Col16a1 Unc45a Gng5 Col11a2 Lgals3 Rprm Gabarap Ctsz Sgpl1 Ncf2 Gns Tll2 P2ry13 Axl
Apobec1 Arid4b Disp3 Lnx2 Casq1 Sash3 Nudt5 Naprt Hcar2 Cst7 Dcxr Ikzf1 Trim6 Tlr1 Tnfsf8 Ddi2 Slc7a4 Gpnmb Itgax Fzd5 Sppl2a Padi2 Derl1 Pcdha6 Il4ra
Ttc32 Rps6kl1 Wipf1 Pdpn C3ar1 Man2b1 Fcrla Xaf1 Cd63 St18 Pcdh15 Zyx Ano4 C1qb Gldn Zbtb1 Rsph1 Grin2d Cd22 Nfkbiz Gdpd5 Milr1 Guca2b Nfe2l2 Cmtm3
Csf3r Cyp4v3 Arl9 Hacd2 E2f5 Tst Dlx1 Anxa3 Itgb5 Slc11a1 Ly86 Dpm3 Parvg Phka1 Adam17 Il1rl2 Wnt3 Npc2 Col4a4 Irak4 Slc16a10 Mcm3 Sulf1 Nol6 Ost4
Creb3l2 Ccnb3 Fgr St8sia6 P4hb Treml2 Lrmda Phtf1 Rnh1 Rasgrp3 Capg Sdc4 Kif9 Tsr2 Myc Adcyap1r1 Efcab6 Ctf1 Plscr2 Bmf Fabp5 Hexa Sel1l3 Plat Ccrl2
Gins1 Dpy19l4 Idua Thbs4 Plek Pgam2 Sh3bgrl3 Irf3 S100b Tnfaip8l3 Tgif1 Rimbp2 Macroh2a1 Clic1 Plekhd1 Frem1 Bphl Uimc1 Ctsb Arhgap18 Ggta1 Vip Tapbp Tsc22d4 Csk
Nherf1 Plekha2 Asb10 Plce1 Zc3hav1 Rida Cmtm7 Ifi30 Ppm1h Arid5a Ctss Tmem176a Il33 Prpsap1 Smoc2 Fam135a Plau Ccdc190 Smim38 Col1a1 Gpr162 Slc7a7 Cxcl16 Relb Optn
Pxdn Srgn Endou Irf5 Abca1 Zc2hc1c Ddhd1 Cenpa Wfs1 Adcy7 Pacc1 Btd Fnip2 Ndufa12 Gtse1 Naglu Sec14l5 Cd274 F2rl2 Chmp2a Atp11a Etfrf1 Gusb Mag Smarcd2
Pmp22 Thoc5 Tspan12 Hars1 Dnah9 Mindy1 Drd4 Psme2 Myo1f Abhd4 Afap1 Clec7a Cyb5r1 Hk3 Lyn Capza1 Calml3 Tnfaip2 Ccdc141 Plin2 Trex1 Pnrc2 Cd81

Down-regulated or lower (1089):
2900026A02Rik, Aars1, Aatk, Abcd2, Abcf1, Abcf2, Abcg1, Abhd12, Abhd8, Abracl, Acap3, Ackr1, Aco2, Actr1b, Actr2, Actr3b, Acvr1c, Adam23, Adar, Adcy2, Adhfe1, Adm2, Adra2c, Adrb1, Adss2,
Agap2, Agap3, Agpat3, Ahcyl1, Akap1, Akap7, Akt3, Aldh18a1, Alg10, Alg2, Ank, Ank3, Ankrd34a, Ankrd34c, Ano3, Ap3m2, Ap3s2, Apbb2, Apc, Aph1b, Api5, Apln, Aplp2, Apoo, App,
Arf3, Arhgap15, Arhgap20, Arhgap32, Arhgef17, Arhgef2, Arhgef25, Arhgef4, Arhgef9, Arl6ip5, Armcx1, Asb1, Asb11, Asns, Astn2, Atcay, Atf4, Atf5, Atg13, Atg9a, Atmin, Atn1, Atp1a1, Atp1a3, Atp2a2,
Atp2b1, Atp2b2, Atp5f1b, Atp6v0e2, Atp6v1c1, Atp6v1g2, Atp6v1h, Atxn7l1, Atxn7l3, Atxn7l3b, Auts2, B3gat1, B4galt2, B4gat1, Baalc, Bag6, Bcas3, Bcl11a, Bcl2l2, Begain, Bex2, Bhlhe40, Bloc1s6, Bnip3, Bok,
Borcs5, Braf, Brd3os, Brf2, Brinp1, Brinp3, Brpf3, Brsk2, Btbd10, Btbd2, Btbd3, Btbd8, Bzw1, Ca10, Cab39, Cabyr, Hpca, Cacna1i, Cacna2d3, Cacnb2, Cacnb3, Cacnb4, Cacng3, Cadm2, Cadm3,
Cadps, Cadps2, Calb1, Calm1, Calm2, Calm3, Camk1g, Camk2a, Camk2b, Camk2g, Camk2n1, Camk4, Camkk2, Camkv, Camsap2, Camta2, Capza2, Carmil2, Casc3, Castor2, Cbarp, Cbln2, Cbln4, Cbx5, Cbx6,
Ccdc127, Ccdc149, Ccdc92, Ccdc92b, Ccng1, Ccnh, Ccpg1, Cd34, Cd47, Cdc42, Cdc42bpa, Cdk11b, Cdk16, Cdk19, Cdk2ap1, Cdk5r2, Cdk7, Cds1, Cenpb, Cep170b, Cers1, Cfap54, Cfap97, Cgrrf1, Chm,
Chn1, Chp1, Chrm1, Chrm3, Chrna4, Chst1, Chtop, Clrn2, Clstn1, Clvs1, Cmpk1, Cnih3, Cntnap1, Copa, Copg1, Copg2, Cops5, Cort, Cox10, Cox11, Cpeb2, Cpeb4, Cplx2, Cpne9, Cpped1,
Cpsf2, Cracdl, Creld1, Crhr1, Crispld1, Crmp1, Crtc1, Cry1, Cry2, Cse1l, Csgalnact1, Csnk1e, Csnk1g2, Csrnp3, Ctcf, Ctnna2, Ctxn1, Ctxnd1, Cul1, Cul5, Cx3cl1, Cyb5b, Cyfip2, Cyp26a1, Cyrib,
D130043K22Rik, Dcaf5, Dcaf6, Dcaf8, Dcbld2, Dcph1, Dctn5, Ddit4l, Ddn, Ddx24, Dennd11, Dgkz, Dhrs7, Diaph1, Dipk2a, Diras2, Dkk1, Dlat, Dlc1, Dlg1, Dlg4, Dlgap1, Dlgap3, Dlgap4, Dmtn,
Dnaja2, Dnajc10, Dnajc21, Dnajc5, Dnm3, Dock3, Dph6, Dpp8, Drp2, Drosha, E2f1, Eef1a2, Ei24, Eif1ax, Eif2ak1, Eif4e, Eif4ebp2, Eif4g2, Eif4h, Eif5b, Elavl3, Elmo1, Eloc, Elp3, Endov,
Enpp2, Enpp4, Entrep3, Hlf, Epb41l1, Epb41l3, Epdr1, Epha8, Ephb3, Epop, Eps15, Ercc8, Esf1, Etv5, Exoc6, Exog, Exosc9, Exph5, Extl1, Extl2, Ezh1, Faim2, Fam131a, Fam131b, Fam133b,
Fam163b, Fam168a, Fam168b, Fam171b, Fam20b, Fam217b, Fam222b, Fam76a, Fam78b, Fam81a, Fam8a1, Fbh1, Fbxl16, Fbxo11, Fbxo31, Fbxo33, Fbxo34, Fbxo45, Fbxo9, Fbxw11, Fbxw2, Fbxw7, Fcho1, Fgf10, Fgf12,
Fgf13, Fgf14, Fgf15, Fgfr1op2, fh, Fibcd1, Flot1, Flot2, Flrt2, Flywch1, Fmr1, Foxo3, Foxp1, Fpgt, Frrs1l, Frs2, Frzb, Fst, Fstl4, Fxyd7, Rufy3, Fyttd1, Gabarapl1, Gabbr1, Gabra1,
Gabra3, Gabra4, Gabrb3, Gabrg2, Gal3st3, Gfod1, Ghitm, Gipc1, Git1, Glrb, Gnai1, Gnb1, Gng4, Gnl1, Golga7b, Gon7, Gosr2, Gpatch4, Gpm6a, Gpr135, Gpr150, Gpr158, Gpr26, Gpr27, Gria2,
Gria3, Grid2ip, Grin1, Grin2a, Grina, Grk2, Grm2, Grm8, Gsk3a, Gsk3b, Gskip, Gucy1a1, Gucy1b1, H2ax, H6pd, Hcrtr1, Hdac11, Hdac2, Hdac9, Hecw1, Hecw2, Herpud1, Hgsnat, Hipk4, Hira,
Hivep2, Hjv, Hmg20a, Hnrnpul2, Homer2, Hr, Hs3st2, Hspa12a, Hspa4l, Htr1a, Htr1f, Htr7, Iars2, Idh3a, Ids, Il17ra, Ilrun, Impdh1, Inf2, Ing1, Ing2, Inhbb, Inpp4a, Ipcef1, Ipo11,
Ipo5, Ipo9, Iqsec2, Isca1, Itfg1, Itgav, Itpka, Jade1, Jakmip2, Jdp2, Jmy, Josd1, Jph1, Jph3, Jph4, Jup, Kalrn, Kansl1, Kbtbd11, Kbtbd2, Kcna2, Kcnab2, Kcnb1, Kcnc3, Kcnc4,
Kcnd2, Kcng2, Kcnh3, Kcnh4, Kcnh5, Kcnh7, Kcnip2, Kcnip4, Kcnj12, Kcnj15, Kcnj16, Kcnj3, Kcnj9, Kcnk2, Kcnk4, Kcnma1, Kcnq5, Kcns1, Kcnt2, Kcnv1, Kctd1, Khdrbs1, Kif21a, Kif27, Kif2a,
Kif5a, Kif5b, Kif5c, Kifap3, Kifc2, Kirrel2, Sco1, Kitl, Klc2, Klf13, Klf4, Klhdc2, Klhdc3, Klhl23, Klhl34, Krt222, L3mbtl1, Lamp5, Lancl1, Larp4b, Lasp1, Lgi1, Lgi2, Lhx2, Lmbrd1,
Lmo4, Lmtk2, Lratd1, Lrfn1, Lrfn2, Lrfn5, Lrp3, Lrrc20, Lrrc4, Lrrc49, Lrrc4c, Lrrc55, Lrrc75a, Lrrc8b, Lrrk2, Lrrn3, Lrrtm3, Lrrtm4, Lrtm2, Lsamp, Ltk, LTO1, Luzp1, Luzp2, Lynx1,
Lypd6b, Lyrm4, Lzts3, Maco1, Bap1, Magi2, Mal2, Map1a, Map1s, Map2k4, Map3k10, Map3k7, Map6d1, Map7d2, Map9, Mapk1, Mapk10, Mapk14, Mapk8, Mapk8ip2, Mapk9, Mapre2, Mapre3, Mapt, Marchf9,
Mast1, Mast3, Mat2b, Matr3, Mb21d2, Lpcat4, Mcts1, Mcu, Mdga2, Mdh1, Mef2c, Megf9, Mfge8, Mfn2, Mgll, Mical2, Micu3, Mims1, Minpp1, Mlip, Mmd, Mn1, Mnat1, Mnt, Mob4,
Pfn2, Mpp2, Mpped2, Mrpl19, Mrpl30, Mrpl42, Mrpl50, Mrps22, Mrps30, Mta1, Mtpn, Mtus2, Myh7, Myo1b, Myo5a, Myorg, Mypop, Nabp2, Nacc1, Nanos1, Nap1l2, Nap1l3, Napa, Nars1, Nat8l,
Ncald, Nckap1, Ndrg3, Ndrg4, Ndufa10, Ndufa9, Ndufaf5, Ndufs1, Nectin1, Nefl, Nefm, Negr1, Neu2, Neurl1b, Neurod1, Neurod6, Nfic, Nfix, Nfyb, Ngef, Nhsl3, Nipa1, Nlgn2, Nlk, Nmnat1,
Nmnat2, Nmt2, Nolc1, Npas2, Npdc1, Nprl3, Nptn, Npy1r, Npy5r, Nr3c1, Nrgn, Nsmf, Ntm, Ntng1, Nucleolin, Nudcd3, Nudt14, Nudt3, Nudt4, Nus1, Nxpe3, Nyap1, Ociad1, Ola1, Olfm2,
Opa3, Opcml, OR51C1, Orc2, Osbpl1a, Osbpl3, Oscp1, Otub1, Otud7a, Pacsin1, Pafah1b1, Paip1, Pak5, Pak6, Palmd, Panx2, Paqr9, Parva, pc, Pcdh10, Pcdh20, Pcdh9, Pcdha8, Pcgf5, Pcmt1,
Pcsk1, Pcsk2, Pdcd6, Pde8b, Pdha1, Pdp1, Pds5a, Pelp1, Pex19, Pfdn2, Pgr, Phactr1, Phactr3, Phf10, Phf24, Phospho1, Phyhip, Pi4k2a, Pianp, Pigk, Pip4k2b, Pip4k2c, Pip4p2, Pip5k1b, Pip5k1c,
Pitpna, Pitpnm1, Pitpnm2, Pja2, Pkig, Pak1, Pknox2, Plaat1, Plagl1, Plbd2, Plcb1, Plcb4, Plch2, Plcl2, Pld3, Plk5, Plppr5, Pnkd, Pnma2, Poc1a, Pomgnt1, Pomk, Pou3f3, Pou6f1, Ppfia3,
Ppm1a, Ppm1g, Ppm1l, Ppme1, Ppp1r16b, Ppp1r21, Ppp1r7, Ppp1r9a, Ppp1r9b, Ppp2cb, Ppp2r1a, Ppp2r2b, Ppp2r5c, Ppp3ca, Ppp3cb, Ppp3r1, Prag1, Prcc, Prdm8, Prepl, Prickle1, Prkaca, Prkar2b, Prkca, Prkcb,
Prkce, Prkcz, Prr36, Prrg3, Prrt2, Prrt3, Prune1, Prxl2b, Psd, Psen2, Psma3, Psmd13, Psmd14, Psme3, Ptges2, Ptk2b, Ptms, Ptn, Ptpn3, Ptprr, Purb, Pygo2, R3hdm1, R3hdm2, Rab11b,
Rab11fip4, Rab14, Rab15, Rab18, Rab1a, Rab3ip, Rab5a, Rab6a, Rab6b, Rab7, Rabl6, Rac1, Rac3, Rad23b, Raly, Ranbp3, Rap1gds1, Rapgef4, Rasal2, Rasgef1b, Rasgrf1, Rasl10b, Rassf3, Rb1cc1, Rbbp4,
Rbbp7, Rbfox1, Rbfox3, Rbm15b, Rbm18, Rbsn, Rcc2, Reep2, Rexo1, Rfwd3, Rgmb, Rgs4, Rgs6, Rgs7, Rgs7bp, Rhobtb2, Rhof, Rims1, Rims2, Rnd1, Rnf10, Rnf157, Rnf19b, Rnf208, Rnf220,
Rnf26, Rnf41, Rnf44, Rnf6, Rnmt, Rock2, Rorb, Rpap1, Rpap2, Rph3a, Rps6ka4, Rpsa, Rspo1, Rtn1, Rtn3, Rtn4, Rtn4r, Rusc1, Rusc2, Samd4b, Scaf1, Scamp1, Scly, Scn1a, Scn2b,
Scn8a, Scrn1, Scrt1, Scube1, Sdf4, Sdha, Sec14l1, Sec22c, Sec31a, Sema4f, Sema7a, Senp2, Septin11, Septin5, Septin6, Septin7, Septin9, Serbp1, Serinc1, Set, Sez6l2, Sf3b4, Sfr1, Sgip1, Sgtb,
Shank3, Slc12a5, Slc13a5, Slc17a6, Slc25a11, Slc25a12, Gda, Slc25a17, Slc25a23, Slc27a4, Slc30a3, Slc30a4, Slc35b4, Slc4a1ap, Slc4a3, Slc7a3, Slc9a5, Slitrk1, Slmap, Smarca2, Smarcd1, Smim10l1, Snap25, Snapc1, Snph,
Snrpc, Snrpd1, Snrpd3, Snrpn, Snx19, Sobp, Socs5, Sod2, Sorbs2, Sort1, Sowahb, Spg7, Spint2, Spire1, Spock1, Spred3, Spryd3, Src, Srp72, Srpk2, Ss18l1, Ssb, Sstr2, Ssx2ip, St3gal2,
St3gal3, Stau2, Stim2, Strn4, Stt3b, Stx1a, Stx1b, Stxbp1, Sucla2, Sugt1, Sult4a1, Suv39h1, Sybu, Syncrip, Syndig1, Synpo, Syp, Syt1, Syt12, Syt16, Sytl2, Syvn1, Tada2a, Tanc2, Tbc1d30,
Tbx3, Tceal8, Tcf25, Tent4a, Tesk1, Tfrc, Them6, Thy1, Tlcd4, Tle6, Tlk1, Tmem121b, Tmem126a, Tmem141, Tmem143, Tmem14a, Tmem184c, Tmem196, Tmem200b, Tmem218, Tmem240, Tmem276, Tmem44, Tmem8b, Tmx4,
Tnfsf15, Tnk2, Tnpo3, Tomm20, Tomm34, Tomm70a, Tpd52l1, Tppp, Trak1, Trappc12, Trappc6b, Trerf1, Trhde, Trim37, Tsc22d1, Tshz1, Tshz3, Tspan7, Tspyl1, Tspyl4, Tspyl5, Ttbk2, Ttc19, Ttc3, Ttc39b,
Ttl, Ttll7, Ttpal, Tub, Tuba1b, Tubb4a, Twnk, Tyro3, Uba3, Ube2d3, Ube2f, Ube2n, Ube2ql1, Ube3b, Ubl3, Ubl4a, Ubqln1, Ubqln2, Ubqln4, Umad1, Unc13a, Unc80, Uqcrc1, Usp15, Usp2,
Usp33, Usp46, Usp7, Uvrag, Uxs1, Vamp2, Vars2, Vasn, Vdac1, Vegfa, Vopp1, Vps13a, Vps33a, Vps41, Vps4a, Vps50, Vsig2, Vsnl1, Vwa5b1, Wars1, Wasf1, Wasl, Wdr47, Wee1, Wipf2,
Wipi2, Wnt9a, Wsb2, Wwc1, Wwp2, Xk, Yars1, Yme1l1, Ywhab, Zbtb18, Zbtb3, Zbtb33, Zbtb34, Zbtb47, Zbtb7a, Zc2hc1a, Zc3h15, Zc3h7b, Zdhhc3, Zdhhc8, Zer1, Zfand2a, Zfp106, Zfp146, Zfp148,
Zfp239, Zfp296, Zfp385b, Zfp46, Zfp523, Zfp575, Zfp865, Zfp91, Zfta, Zfyve9, Zmat4, Zmiz2, Zmynd8, Zscan26

Study: GSE211983
